# POU5F2

Organism: Homo sapiens
Source: Harmonizome dataset CM4AI KOLF21J CRISPRi Gene Perturbation Atlas
Set type: gene perturbation
Association: gene-gene perturbation associations by differential expression of gene A following perturbation of gene B
Measurement: gene expression by RNA-seq

POU domain class 5, transcription factor 2 (NCBI Entrez Gene Database, 134187)

Increased expression (198):
GAGE10, SPRR2F, PCDHB4, ZNF843, LOC124900192, FAM153A, SIGLECL1, FAM167A, ZACN, IL5, PCDHB10, CBLN3, CLIP4, NXPE1, ITK, CLIC5, NMUR1, DEFB131B, MTTP, HLA-DPA1, CXCL1, LYPD5, OR52N2, GBP3, CFHR1,
RNF17, PLEKHG4, MEP1A, CA1, MCEMP1, SPRR1B, FFAR2, CD1C, EDDM3A, FPR1, FABP12, SELP, COL20A1, WT1, PCDHB1, CEP295NL, GFRA3, MYOM2, PPBP, CD19, IGFL3, ASB12, SCNN1G, SLC5A7, UCN,
NKAPL, TLX2, NCBP2L, ATP13A5, IRF8, PLA1A, MYPN, C1QTNF9B, OR6F1, SRGN, MYH7, OTOS, ALDOB, DEPP1, PLPP4, RTL5, CMKLR2, TEX13C, H2BW2, ACP4, CIMIP4, SELL, F5, GATA5, CHRD,
MAL, OLAH, IDO2, MSX2, SCRT1, SCRT2, DMBX1, TLR6, GDF10, SLC9A3, INSRR, OPN5, LRRC73, PRG4, HNF1A, FCMR, COPZ2, BTNL2, RSPH10B, KLHL41, DNAJC22, EVPLL, SLC7A4, SLITRK6, KCNN4,
FUT3, MT1B, GLTPD2, TMPPE, PATE3, KCNK7, PLSCR1, CYP2C18, KCNS1, ARR3, VNN2, NOX3, MAP3K19, KLF2, KLF4, C18orf63, SLC6A17, TMEM204, SMAD2, GRAP2, CHAF1B, ASTL, IDI2, SEL1L2, MYO1G,
MYH7B, LGALS4, CSF1R, RBBP8NL, KLHL10, IL2RA, TSPAN19, HBM, ADAM12, TPPP, ATP10B, TGM4, MORN5, PADI1, PLA2G12B, MMP10, RP1, ZNF648, B4GALNT2, IP6K3, RASGRF1, CD5, CD180, CTSS, GABRR3,
UPP2, DLEC1, C6orf163, PFKFB1, SIK3, PLIN3, C10orf105, ANKFY1, CUL1, SCN5A, MGST2, NCBP3, PHYKPL, NPIPB12, COL4A2, HSD3B7, GAS2, MAF, SHANK1, GYG2, CARF, ZSWIM7, SEC24A, TEKT2, CAPRIN2,
PCYT1A, MTURN, UBE2L3, SLC6A16, SPIN4, DEK, RGS10, GPSM3, IL17RE, MTMR4, SV2C, H3C14, ADH6, MYO1F, FRMPD2, ABTB1, TMC8, LEF1, SH3BP2, OMG, AAMP, CLGN, C12orf56

Decreased expression (82):
- NGEF (neuronal guanine nucleotide exchange factor)
- LRRC66 (leucine rich repeat containing 66)
- SH3TC2 (SH3 domain and tetratricopeptide repeats 2)
- NTPCR (nucleoside-triphosphatase, cancer-related)
- HPX (hemopexin)
- SAXO5 (stabilizer of axonemal microtubules 5)
- CCDC158 (coiled-coil domain containing 158)
- PAG1 (phosphoprotein membrane anchor with glycosphingolipid microdomains 1)
- BSND (barttin CLCNK type accessory subunit beta)
- ZNF534 (zinc finger protein 534)
- RERGL (RERG like)
- SLC39A5 (solute carrier family 39 member 5)
- ADGB (androglobin)
- TMEM82 (transmembrane protein 82)
- ELL3 (elongation factor for RNA polymerase II 3)
- PTGS1 (prostaglandin-endoperoxide synthase 1)
- CFAP57 (cilia and flagella associated protein 57)
- ENTPD3 (ectonucleoside triphosphate diphosphohydrolase 3)
- ZNF750 (zinc finger protein 750)
- MPIG6B (megakaryocyte and platelet inhibitory receptor G6b)
- LY6G6D (lymphocyte antigen 6 family member G6D)
- OSTN (osteocrin)
- KIF1C-AS1 (KIF1C antisense RNA 1)
- ADAMTSL4-AS2 (ADAMTSL4 antisense RNA 2)
- GOLGA8R (golgin A8 family member R)
- NLRP14 (NLR family pyrin domain containing 14)
- PHOX2A (paired like homeobox 2A)
- C2CD4B (C2 calcium dependent domain containing 4B)
- VWA3A (von Willebrand factor A domain containing 3A)
- TEX19 (testis expressed 19)
- KRT86 (keratin 86)
- ARHGAP31 (Rho GTPase activating protein 31)
- TFPT (TCF3 fusion partner)
- KPNA4 (karyopherin subunit alpha 4)
- WDR45B (WD repeat domain 45B)
- ZNF93 (zinc finger protein 93)
- NPIPB13 (nuclear pore complex interacting protein family, member B13)
- CHRNA4 (cholinergic receptor nicotinic alpha 4 subunit)
- TBC1D10A (TBC1 domain family member 10A)
- SERBP1 (SERPINE1 mRNA binding protein 1)
- C5AR1 (complement C5a receptor 1)
- HTR1A (5-hydroxytryptamine receptor 1A)
- GSTO1 (glutathione S-transferase omega 1)
- PTN (pleiotrophin)
- MMP28 (matrix metallopeptidase 28)
- TAMALIN (trafficking regulator and scaffold protein tamalin)
- RASL11A (RAS like family 11 member A)
- NAALAD2 (N-acetylated alpha-linked acidic dipeptidase 2)
- PHYHIPL (phytanoyl-CoA 2-hydroxylase interacting protein like)
- DPYSL4 (dihydropyrimidinase like 4)
- BZW1 (basic leucine zipper and W2 domains 1)
- PCSK1 (proprotein convertase subtilisin/kexin type 1)
- GRHL1 (grainyhead like transcription factor 1)
- HINFP (histone H4 transcription factor)
- ACADSB (acyl-CoA dehydrogenase short/branched chain)
- DDRGK1 (DDRGK domain containing 1)
- LRRC40 (leucine rich repeat containing 40)
- USP11 (ubiquitin specific peptidase 11)
- FBXL6 (F-box and leucine rich repeat protein 6)
- SRGAP3 (SLIT-ROBO Rho GTPase activating protein 3)
- CCDC82 (coiled-coil domain containing 82)
- C2CD5 (C2 calcium dependent domain containing 5)
- NUP107 (nucleoporin 107)
- HSF5 (heat shock transcription factor 5)
- UBE2G2 (ubiquitin conjugating enzyme E2 G2)
- POP1 (POP1 ribonuclease P/MRP subunit)
- ALG10 (ALG10 alpha-1,2-glucosyltransferase)
- MEIS2 (Meis homeobox 2)
- EPN2 (epsin 2)
- SKP1 (S-phase kinase associated protein 1)
- FOXJ2 (forkhead box J2)
- RPE (ribulose-5-phosphate-3-epimerase)
- RND2 (Rho family GTPase 2)
- PARP4 (poly(ADP-ribose) polymerase family member 4)
- BOD1L1 (biorientation of chromosomes in cell division 1 like 1)
- SMG9 (SMG9 nonsense mediated mRNA decay factor)
- COL18A1 (collagen type XVIII alpha 1 chain)
- C10orf143 (chromosome 10 open reading frame 143)
- SUGP1 (SURP and G-patch domain containing 1)
- LONRF1 (LON peptidase N-terminal domain and ring finger 1)
- YBX1 (Y-box binding protein 1)
- VEGFB (vascular endothelial growth factor B)
